Organism: Homo sapiens
Source: Enrichr library Proteomics Drug Atlas 2023
Set type: proteins whose abundance changes after treatment with a compound
Resource: https://www.nature.com/articles/s41587-022-01539-0

Up-regulated or higher (145):
- ABCB1 (ATP binding cassette subfamily B member 1)
- ABCF1 (ATP binding cassette subfamily F member 1)
- ACIN1 (apoptotic chromatin condensation inducer 1)
- ADGRF1 (adhesion G protein-coupled receptor F1)
- ADM (adrenomedullin)
- AGPAT1 (1-acylglycerol-3-phosphate O-acyltransferase 1)
- AKAP12 (A-kinase anchoring protein 12)
- ALG13 (ALG13 UDP-N-acetylglucosaminyltransferase subunit)
- ARHGEF37 (Rho guanine nucleotide exchange factor 37)
- ARNT2 (aryl hydrocarbon receptor nuclear translocator 2)
- ATG10 (autophagy related 10)
- ATG2A (autophagy related 2A)
- ATP23 (ATP23 metallopeptidase and ATP synthase assembly factor homolog)
- BAG1 (BAG cochaperone 1)
- BANF1 (barrier to autointegration nuclear assembly factor 1)
- BBS1 (Bardet-Biedl syndrome 1)
- BEND7 (BEN domain containing 7)
- CALU (calumenin)
- CCDC150 (coiled-coil domain containing 150)
- CCDC9 (coiled-coil domain containing 9)
- CELSR3 (cadherin EGF LAG seven-pass G-type receptor 3)
- CEP70 (centrosomal protein 70)
- CHSY3 (chondroitin sulfate synthase 3)
- CLTA (clathrin light chain A)
- CNEP1R1 (CTD nuclear envelope phosphatase 1 regulatory subunit 1)
- COBLL1 (cordon-bleu WH2 repeat protein like 1)
- CREBZF (CREB/ATF bZIP transcription factor)
- CRIP2 (cysteine rich protein 2)
- CYB5A (cytochrome b5 type A)
- CYBA (cytochrome b-245 alpha chain)
- CYP24A1 (cytochrome P450 family 24 subfamily A member 1)
- CYP51A1 (cytochrome P450 family 51 subfamily A member 1)
- DAPK1 (death associated protein kinase 1)
- DBF4 (DBF4-CDC7 kinase regulatory subunit)
- DBNL (drebrin like)
- DDX11 (DEAD/H-box helicase 11)
- DHRSX (dehydrogenase/reductase X-linked)
- DNAJB2 (DnaJ heat shock protein family (Hsp40) member B2)
- DNAJB5 (DnaJ heat shock protein family (Hsp40) member B5)
- DNAJB9 (DnaJ heat shock protein family (Hsp40) member B9)
- DNAJC22 (DnaJ heat shock protein family (Hsp40) member C22)
- DRC9 (dynein regulatory complex subunit 9)
- DUSP14 (dual specificity phosphatase 14)
- DUSP22 (dual specificity phosphatase 22)
- ERVK3-1 (endogenous retrovirus group K3 member 1)
- F10 (coagulation factor X)
- FAM241B (family with sequence similarity 241 member B)
- FAN1 (FANCD2 and FANCI associated nuclease 1)
- FANCF (FA complementation group F)
- FNTB (farnesyltransferase, CAAX box, subunit beta)
- FRA10AC1 (FRA10A associated CGG repeat 1)
- FRRS1 (ferric chelate reductase 1)
- FSD1L (fibronectin type III and SPRY domain containing 1 like)
- GABPB1 (GA binding protein transcription factor subunit beta 1)
- GATA2 (GATA binding protein 2)
- GDE1 (glycerophosphodiester phosphodiesterase 1)
- GPATCH2L (G-patch domain containing 2 like)
- GPN3 (GPN-loop GTPase 3)
- GREB1 (growth regulating estrogen receptor binding 1)
- GRSF1 (G-rich RNA sequence binding factor 1)
- GTSF1 (gametocyte specific factor 1)
- HAUS7 (HAUS augmin like complex subunit 7)
- HECW1 (HECT, C2 and WW domain containing E3 ubiquitin protein ligase 1)
- HIF1A (hypoxia inducible factor 1 subunit alpha)
- HMOX1 (heme oxygenase 1)
- HOXA9 (homeobox A9)
- HSCB (HscB mitochondrial iron-sulfur cluster cochaperone)
- IER5 (immediate early response 5)
- IFT52 (intraflagellar transport 52)
- IGFBP6 (insulin like growth factor binding protein 6)
- KLHL29 (kelch like family member 29)
- KMT2E (lysine methyltransferase 2E (inactive))
- LIPA (lipase A, lysosomal acid type)
- LRRC20 (leucine rich repeat containing 20)
- LTO1 (LTO1 maturation factor of ABCE1)
- MFN1 (mitofusin 1)
- MFSD8 (major facilitator superfamily domain containing 8)
- MLX (MAX dimerization protein MLX)
- MMADHC (metabolism of cobalamin associated D)
- MPV17L2 (MPV17 mitochondrial inner membrane protein like 2)
- MT1E (metallothionein 1E)
- MT1X (metallothionein 1X)
- MYH8 (myosin heavy chain 8)
- MYL6 (myosin light chain 6)
- NECAB3 (N-terminal EF-hand calcium binding protein 3)
- NEMP2 (nuclear envelope integral membrane protein 2)
- NHP2 (NHP2 ribonucleoprotein)
- OASL (2'-5'-oligoadenylate synthetase like)
- ORMDL1 (ORMDL sphingolipid biosynthesis regulator 1)
- P4HA1 (prolyl 4-hydroxylase subunit alpha 1)
- P4HA2 (prolyl 4-hydroxylase subunit alpha 2)
- PAQR4 (progestin and adipoQ receptor family member 4)
- PDE7A (phosphodiesterase 7A)
- PECR (peroxisomal trans-2-enoyl-CoA reductase)
- PIF1 (PIF1 5'-to-3' DNA helicase)
- PPP1R15A (protein phosphatase 1 regulatory subunit 15A)
- PPP2R5C (protein phosphatase 2 regulatory subunit B'gamma)
- PRELID1 (PRELI domain containing 1)
- PRELID3B (PRELI domain containing 3B)
- PROM1 (prominin 1)
- PRRX2 (paired related homeobox 2)
- PSEN2 (presenilin 2)
- PXYLP1 (2-phosphoxylose phosphatase 1)
- RAPGEF2 (Rap guanine nucleotide exchange factor 2)
- RCAN1 (regulator of calcineurin 1)
- ROGDI (rogdi atypical leucine zipper)
- RTL8C (retrotransposon Gag like 8C)
- RTN2 (reticulon 2)
- SAPCD2 (suppressor APC domain containing 2)
- SDR16C5 (short chain dehydrogenase/reductase family 16C member 5)
- SEC11C (SEC11 homolog C, signal peptidase complex subunit)
- SH3BGRL2 (SH3 domain binding glutamate rich protein like 2)
- SH3TC1 (SH3 domain and tetratricopeptide repeats 1)
- SLC25A28 (solute carrier family 25 member 28)
- SLCO4A1 (solute carrier organic anion transporter family member 4A1)
- SMAP1 (small ArfGAP 1)
- SMIM19 (small integral membrane protein 19)
- SP100 (SP100 nuclear body protein)
- SQLE (squalene epoxidase)
- STYK1 (STY kinase 1)
- STYX (serine/threonine/tyrosine interacting protein)
- SYTL2 (synaptotagmin like 2)
- TAF1B (TATA-box binding protein associated factor, RNA polymerase I subunit B)
- TIMM8B (translocase of inner mitochondrial membrane 8 homolog B)
- TMEM135 (transmembrane protein 135)
- TMEM143 (transmembrane protein 143)
- TMEM41B (transmembrane protein 41B)
- TNNC2 (troponin C2, fast skeletal type)
- TPCN1 (two pore segment channel 1)
- TSTD1 (thiosulfate sulfurtransferase like domain containing 1)
- TTPA (alpha tocopherol transfer protein)
- TTPAL (alpha tocopherol transfer protein like)
- UBE2B (ubiquitin conjugating enzyme E2 B)
- UBE2G2 (ubiquitin conjugating enzyme E2 G2)
- UBL5 (ubiquitin like 5)
- UBXN8 (UBX domain protein 8)
- VWA1 (von Willebrand factor A domain containing 1)
- WDR90 (WD repeat domain 90)
- ZBED2 (zinc finger BED-type containing 2)
- ZCCHC24 (zinc finger CCHC-type containing 24)
- ZDHHC23 (zDHHC palmitoyltransferase 23)
- ZNF12 (zinc finger protein 12)
- ZNF593 (zinc finger protein 593)
- ZNF696 (zinc finger protein 696)
- ZNF91 (zinc finger protein 91)

Down-regulated or lower (149):
- AADAT (aminoadipate aminotransferase)
- ABCB4 (ATP binding cassette subfamily B member 4)
- ABCC9 (ATP binding cassette subfamily C member 9)
- ACAD10 (acyl-CoA dehydrogenase family member 10)
- ACTL8 (actin like 8)
- ACVR1 (activin A receptor type 1)
- ADCY10 (adenylate cyclase 10)
- ALG3 (ALG3 alpha-1,3- mannosyltransferase)
- ALKBH1 (alkB homolog 1, histone H2A dioxygenase)
- ALKBH7 (alkB homolog 7, RNA demethylase)
- ALPK3 (alpha kinase 3)
- ANTKMT (adenine nucleotide translocase lysine methyltransferase)
- AZGP1 (alpha-2-glycoprotein 1, zinc-binding)
- BCS1L (BCS1 ubiquinol-cytochrome c reductase complex chaperone)
- BLOC1S3 (biogenesis of lysosomal organelles complex 1 subunit 3)
- BMPR1A (bone morphogenetic protein receptor type 1A)
- BMPR1B (bone morphogenetic protein receptor type 1B)
- CACNA1E (calcium voltage-gated channel subunit alpha1 E)
- CCDC127 (coiled-coil domain containing 127)
- CFAP58 (cilia and flagella associated protein 58)
- CGRRF1 (cell growth regulator with ring finger domain 1)
- CISD3 (CDGSH iron sulfur domain 3)
- CLCN3 (Cl-/H+ antiporter 3)
- COA1 (cytochrome c oxidase assembly factor 1)
- COA3 (cytochrome c oxidase assembly factor 3)
- COBL (cordon-bleu WH2 repeat protein)
- COL13A1 (collagen type XIII alpha 1 chain)
- COL6A6 (collagen type VI alpha 6 chain)
- COQ2 (coenzyme Q2, polyprenyltransferase)
- COQ7 (coenzyme Q7, hydroxylase)
- COQ9 (coenzyme Q9)
- COX11 (cytochrome c oxidase copper chaperone COX11)
- COX18 (cytochrome c oxidase assembly factor COX18)
- COX7A2L (cytochrome c oxidase subunit 7A2 like)
- CPOX (coproporphyrinogen oxidase)
- CRTC1 (CREB regulated transcription coactivator 1)
- CRTC2 (CREB regulated transcription coactivator 2)
- DCHS1 (dachsous cadherin-related 1)
- DISP2 (dispatched RND transporter family member 2)
- DNAJC30 (DnaJ heat shock protein family (Hsp40) member C30)
- DNMBP (dynamin binding protein)
- DYNC2LI1 (dynein cytoplasmic 2 light intermediate chain 1)
- ENTPD7 (ectonucleoside triphosphate diphosphohydrolase 7)
- EVA1C (eva-1 homolog C)
- F13A1 (coagulation factor XIII A chain)
- FANCL (FA complementation group L)
- FASTK (Fas activated serine/threonine kinase)
- FASTKD2 (FASTK mitochondrial RNA regulator 2)
- FASTKD3 (FASTK mitochondrial RNA regulator 3)
- FER1L5 (fer-1 like family member 5)
- FJX1 (four-jointed box kinase 1)
- GON7 (GON7 subunit of KEOPS complex)
- GUF1 (GTP binding elongation factor GUF1)
- HDHD3 (haloacid dehalogenase like hydrolase domain containing 3)
- HRH1 (histamine receptor H1)
- IFFO1 (intermediate filament family orphan 1)
- IMMT (inner membrane mitochondrial protein)
- ISOC2 (isochorismatase domain containing 2)
- KLC1 (kinesin light chain 1)
- KLF13 (KLF transcription factor 13)
- KMT2B (lysine methyltransferase 2B)
- KMT2C (lysine methyltransferase 2C)
- LETMD1 (LETM1 domain containing 1)
- LRP12 (LDL receptor related protein 12)
- MBP (myelin basic protein)
- MCEE (methylmalonyl-CoA epimerase)
- MCTP2 (multiple C2 and transmembrane domain containing 2)
- MCUR1 (mitochondrial calcium uniporter regulator 1)
- METAP1D (methionyl aminopeptidase type 1D, mitochondrial)
- MICU1 (mitochondrial calcium uptake 1)
- MICU2 (mitochondrial calcium uptake 2)
- MLYCD (malonyl-CoA decarboxylase)
- MMAA (metabolism of cobalamin associated A)
- MRM2 (mitochondrial rRNA methyltransferase 2)
- MRPL55 (mitochondrial ribosomal protein L55)
- MTERF2 (mitochondrial transcription termination factor 2)
- MTFMT (mitochondrial methionyl-tRNA formyltransferase)
- MTFP1 (mitochondrial fission process 1)
- MTG1 (mitochondrial ribosome associated GTPase 1)
- MTO1 (mitochondrial tRNA translation optimization 1)
- MTRF1 (mitochondrial translation release factor 1)
- MTRF1L (mitochondrial translation release factor 1 like)
- NAA38 (N-alpha-acetyltransferase 38, NatC auxiliary subunit)
- NADK2 (NAD kinase 2, mitochondrial)
- NEU3 (neuraminidase 3)
- NME6 (NME/NM23 nucleoside diphosphate kinase 6)
- NSUN3 (NOP2/Sun RNA methyltransferase 3)
- NUDT6 (nudix hydrolase 6)
- NUDT8 (nudix hydrolase 8)
- OGDHL (oxoglutarate dehydrogenase L)
- PDGFA (platelet derived growth factor subunit A)
- PET100 (PET100 cytochrome c oxidase chaperone)
- PIGH (phosphatidylinositol glycan anchor biosynthesis class H)
- PIM1 (Pim-1 proto-oncogene, serine/threonine kinase)
- PLEC (plectin)
- PLIN2 (perilipin 2)
- PNKD (PNKD metallo-beta-lactamase domain containing)
- POF1B (POF1B actin binding protein)
- PPTC7 (protein phosphatase targeting COQ7)
- PROSER3 (proline and serine rich 3)
- PRXL2B (peroxiredoxin like 2B)
- PTRH1 (peptidyl-tRNA hydrolase 1 homolog)
- PTTG1IP (PTTG1 interacting protein)
- PUSL1 (pseudouridine synthase like 1)
- PYCR2 (pyrroline-5-carboxylate reductase 2)
- RBFA (ribosome binding factor A)
- RECK (reversion inducing cysteine rich protein with kazal motifs)
- RGN (regucalcin)
- RNF19A (ring finger protein 19A, RBR E3 ubiquitin protein ligase)
- RSAD1 (radical S-adenosyl methionine domain containing 1)
- SCN11A (sodium voltage-gated channel alpha subunit 11)
- SDR39U1 (short chain dehydrogenase/reductase family 39U member 1)
- SERPINE1 (serpin family E member 1)
- SFXN2 (sideroflexin 2)
- SIPA1L2 (signal induced proliferation associated 1 like 2)
- SLC25A15 (solute carrier family 25 member 15)
- SLC25A22 (solute carrier family 25 member 22)
- SLC25A23 (solute carrier family 25 member 23)
- SLC25A40 (solute carrier family 25 member 40)
- SLC29A2 (solute carrier family 29 member 2)
- SLC38A12 (solute carrier family 38 member 12)
- SLC9D1 (solute carrier family 9 member D1)
- SPATA7 (spermatogenesis associated 7)
- STK16 (serine/threonine kinase 16)
- SUOX (sulfite oxidase)
- SYT17 (synaptotagmin 17)
- TAF10 (TATA-box binding protein associated factor 10)
- TAF1D (TATA-box binding protein associated factor, RNA polymerase I subunit D)
- TCEA2 (transcription elongation factor A2)
- TEFM (transcription elongation factor, mitochondrial)
- TGFBR1 (transforming growth factor beta receptor 1)
- TIGD1 (tigger transposable element derived 1)
- TIMM17B (translocase of inner mitochondrial membrane 17B)
- TMEM106C (transmembrane protein 106C)
- TMEM126A (transmembrane protein 126A)
- TMEM126B (transmembrane protein 126B)
- TMEM70 (transmembrane protein 70)
- TNFAIP3 (TNF alpha induced protein 3)
- TSPYL2 (TSPY like 2)
- ULK1 (unc-51 like autophagy activating kinase 1)
- UQCR10 (ubiquinol-cytochrome c reductase, complex III subunit X)
- UST (uronyl 2-sulfotransferase)
- XBP1 (X-box binding protein 1)
- YME1L1 (YME1 like 1 ATPase)
- ZBTB4 (zinc finger and BTB domain containing 4)
- ZFP90 (ZFP90 zinc finger protein)
- ZNF107 (zinc finger protein 107)
- ZNF239 (zinc finger protein 239)
- ZNF282 (zinc finger protein 282)

Set: Tacrolimus
